Organism: Homo sapiens
Source: Enrichr library LINCS L1000 Chem Pert
Set type: genes differentially expressed after treatment with a drug or compound
Resource: https://clue.io/

Up-regulated or higher (70):
- ADAM10 (ADAM metallopeptidase domain 10)
- AGRN (agrin)
- AHNAK (AHNAK nucleoprotein)
- ATP2B4 (ATPase plasma membrane Ca2+ transporting 4)
- CCL20 (C-C motif chemokine ligand 20)
- CCNG2 (cyclin G2)
- CD24 (CD24 molecule)
- CD55 (CD55 molecule (Cromer blood group))
- CDKN2A (cyclin dependent kinase inhibitor 2A)
- CDR2L (cerebellar degeneration related protein 2 like)
- CRABP2 (cellular retinoic acid binding protein 2)
- CTSB (cathepsin B)
- EFNA1 (ephrin A1)
- ELOVL5 (ELOVL fatty acid elongase 5)
- EPAS1 (endothelial PAS domain protein 1)
- FADS3 (fatty acid desaturase 3)
- FKBP1A (FKBP prolyl isomerase 1A)
- FOXO4 (forkhead box O4)
- GDPD5 (glycerophosphodiester phosphodiesterase domain containing 5)
- GM2A (ganglioside GM2 activator)
- GPRC5B (G protein-coupled receptor class C group 5 member B)
- H1-2 (H1.2 linker histone, cluster member)
- HECA (HECA ribonucleoprotein granule regulator)
- HK1 (hexokinase 1)
- HMG20B (high mobility group 20B)
- IGF2R (insulin like growth factor 2 receptor)
- INPP1 (inositol polyphosphate-1-phosphatase)
- ITGA3 (integrin subunit alpha 3)
- JPT1 (Jupiter microtubule associated homolog 1)
- L1CAM (L1 cell adhesion molecule)
- LAPTM4B (lysosomal protein transmembrane 4 beta)
- LGALS1 (galectin 1)
- MAF (MAF bZIP transcription factor)
- MAN1A1 (mannosidase alpha class 1A member 1)
- MAN2B1 (mannosidase alpha class 2B member 1)
- MCL1 (MCL1 apoptosis regulator, BCL2 family member)
- NAV2 (neuron navigator 2)
- NCAM1 (neural cell adhesion molecule 1)
- NDRG1 (N-myc downstream regulated 1)
- NEAT1 (nuclear paraspeckle assembly transcript 1)
- NEDD9 (neural precursor cell expressed, developmentally down-regulated 9)
- NR4A2 (nuclear receptor subfamily 4 group A member 2)
- P4HB (prolyl 4-hydroxylase subunit beta)
- PBXIP1 (PBX homeobox interacting protein 1)
- PDLIM1 (PDZ and LIM domain 1)
- PEG10 (paternally expressed 10)
- PICALM (phosphatidylinositol binding clathrin assembly protein)
- PLA2G15 (phospholipase A2 group XV)
- PRDX2 (peroxiredoxin 2)
- RCAN1 (regulator of calcineurin 1)
- SARAF (store-operated calcium entry associated regulatory factor)
- SCPEP1 (serine carboxypeptidase 1)
- SDC4 (syndecan 4)
- SFXN3 (sideroflexin 3)
- SGK1 (serum/glucocorticoid regulated kinase 1)
- SLC16A3 (solute carrier family 16 member 3)
- SLC1A1 (solute carrier family 1 member 1)
- SPTLC2 (serine palmitoyltransferase long chain base subunit 2)
- TIPARP (TCDD inducible poly(ADP-ribose) polymerase)
- TNC (tenascin C)
- TNFRSF21 (TNF receptor superfamily member 21)
- TPST2 (tyrosylprotein sulfotransferase 2)
- TRIL (TLR4 interactor with leucine rich repeats)
- TRIM2 (tripartite motif containing 2)
- UBE2L6 (ubiquitin conjugating enzyme E2 L6)
- UGDH (UDP-glucose 6-dehydrogenase)
- VAMP8 (vesicle associated membrane protein 8)
- VAT1 (vesicle amine transport 1)
- VNN1 (vanin 1)
- WDTC1 (WD and tetratricopeptide repeats 1)

Down-regulated or lower (72):
- ADI1 (acireductone dioxygenase 1)
- ALDH3A1 (aldehyde dehydrogenase 3 family member A1)
- ALDH5A1 (aldehyde dehydrogenase 5 family member A1)
- APOBEC3A (apolipoprotein B mRNA editing enzyme catalytic subunit 3A)
- ASNS (asparagine synthetase (glutamine-hydrolyzing))
- ATF5 (activating transcription factor 5)
- ATP5MC2 (ATP synthase membrane subunit c locus 2)
- BHLHE41 (basic helix-loop-helix family member e41)
- C1S (complement C1s)
- CADPS2 (calcium dependent secretion activator 2)
- CCL19 (C-C motif chemokine ligand 19)
- CEACAM5 (CEA cell adhesion molecule 5)
- CEACAM6 (CEA cell adhesion molecule 6)
- CEP15 (centrosomal protein 15)
- CHI3L1 (chitinase 3 like 1)
- CKM (creatine kinase, M-type)
- CLEC11A (C-type lectin domain containing 11A)
- COCH (cochlin)
- COL5A2 (collagen type V alpha 2 chain)
- CTSK (cathepsin K)
- CXCL8 (C-X-C motif chemokine ligand 8)
- DARS1 (aspartyl-tRNA synthetase 1)
- DBF4 (DBF4-CDC7 kinase regulatory subunit)
- DCK (deoxycytidine kinase)
- DEFA4 (defensin alpha 4)
- EMP3 (epithelial membrane protein 3 (MAM blood group))
- EXOSC8 (exosome component 8)
- EYA2 (EYA transcriptional coactivator and phosphatase 2)
- GTF3A (general transcription factor IIIA)
- HBB (hemoglobin subunit beta)
- HDDC2 (HD domain containing 2)
- HDGFL3 (HDGF like 3)
- HMGB2 (high mobility group box 2)
- HOXB7 (homeobox B7)
- HSPH1 (heat shock protein family H (Hsp110) member 1)
- JADE2 (jade family PHD finger 2)
- KAT6B (lysine acetyltransferase 6B)
- KEAP1 (kelch like ECH associated protein 1)
- LTF (lactotransferrin)
- MB (myoglobin)
- MSRA (methionine sulfoxide reductase A)
- NEB (nebulin)
- NFATC3 (nuclear factor of activated T cells 3)
- NMI (N-myc and STAT interactor)
- NRN1 (neuritin 1)
- PAIP1 (poly(A) binding protein interacting protein 1)
- PLBD1 (phospholipase B domain containing 1)
- PTPRN2 (protein tyrosine phosphatase receptor type N2)
- RARRES1 (retinoic acid receptor responder 1)
- RBM3 (RNA binding motif protein 3)
- RIOX2 (ribosomal oxygenase 2)
- RPIA (ribose 5-phosphate isomerase A)
- RXYLT1 (ribitol xylosyltransferase 1)
- S100A12 (S100 calcium binding protein A12)
- S100P (S100 calcium binding protein P)
- SENP6 (SUMO specific peptidase 6)
- SERPINF1 (serpin family F member 1)
- SPAG7 (sperm associated antigen 7)
- SPR (sepiapterin reductase)
- SPRR1A (small proline rich protein 1A)
- SPRR3 (small proline rich protein 3)
- SPRY2 (sprouty RTK signaling antagonist 2)
- SRSF7 (serine and arginine rich splicing factor 7)
- STEAP1 (STEAP family member 1)
- STEAP3 (STEAP3 metalloreductase)
- TFDP1 (transcription factor Dp-1)
- TFF3 (trefoil factor 3)
- TLCD3A (TLC domain containing 3A)
- TP53 (tumor protein p53)
- TPSAB1 (tryptase alpha/beta 1)
- TPSB2 (tryptase beta 2)
- ZBED1 (zinc finger BED-type containing 1)

Gene set: LJP008 A549 24H-rocilinostat-10
